Organism: Homo sapiens
Source: Enrichr library Drug Perturbations from GEO
Set type: genes differentially expressed after treatment with a drug or compound
Resource: http://www.ncbi.nlm.nih.gov/geo/

Up-regulated or higher (345):
AADACP1, AASS, ABCA12, ABCD3, ABCG1, ABHD13, ABHD5, ACOXL, ACSL1, ADGRD2, ADGRF1, ADRA2C, AFAP1L2, AHR, AIM2, AKR1C2, AKR1C3, ALCAM, ANKRD20A5P, ANKRD36, ANKRD44-IT1, ANKS1A, ANXA9, AOC1, APCDD1,
ARFGEF3, ASIC3, ASNS, ATP7A, BAALC, BBOX1, BEX5, BPIFB1, BST2, BTAF1, BTBD16, C17orf75, C1ORF134, C5AR1, C6orf132, CAMK1D, CAPN8, CAPNS2, CBFA2T3, CBX3P2, CCDC121, CCDC9B, CCZ1B, CD68, CDH5,
CDK5R2, CDR1, CEACAM6, CHAC2, CHUK, CKAP2, CLASP1, CLDN23, CLDN3, CLDN8, COL9A3, COX11, CP, CPEB4, CTTNBP2NL, CYCS, CYP1A1, CYP4F3, DANCR, DAPL1, DCP1B, DEFB107B, DEGS2, DGKI, DHRS9,
DMBT1, DNAAF2, DSPP, DUSP10, DUSP4, DUSP9, DVL1, DYDC1, EFCAB3, EGFL6, EIF3C, ELMO3, EMB, EMBP1, EP300-AS1, EPHX4, EPSTI1, EXOC3-AS1, EXOC8, F3, F5, FAM110C, FAM221A, FAM230C, FLJ32255,
FLRT2, FOXO6, FRG1BP, FRK, FUZ, FZD3, GADD45A, GAGE8, GALM, GAN, GAS2, GBP2, GBP4, GCLM, GJA1, GK5, GLCE, GNG4, GNGT1, GPAT3, GPATCH11, GRHL3, GRIPAP1, H1-2, H19,
H2AC19, H2AC8, HAMP, HEPACAM2, HJV, HOXD12, HPGD, HSD17B2, HSPA13, ICAM4, IGHE, IL20RB, IL7, INPP4B, INSIG2, IRAK1BP1, IYD, JPX, JSRP1, KAAG1, KBTBD8, KCND2, KCTD21, KLHL21, KPNA5,
KRT16, LAMB3, LCA5, LEMD1, LINC00597, LINC01003, LINC01209, LMBRD1, LOC100128288, LOC100128868, LOC100129406, LOC100131607, LOC100132147, LOC100133660, LOC100287628, LOC100288092, LOC100288675, LOC100505729, LOC100506090, LOC100506266, LOC100506318, LOC100506718, LOC100506761, LOC100507375, LOC100507486,
LOC100508797, LOC100509911, LOC100510377, LOC100510649, LOC101927460, LOC101928893, LOC114224, LOC145474, LOC149401, LOC283357, LOC283588, LOC284600, LOC285147, LOC653602, LOC728705, LRATD1, LRFN3, LRP4, MACC1, MACO1, MAGEA3, MAGEA6, MALAT1, MAP10, MAP1LC3C,
MAP4K3, MAP9, MB, MGAM, MIGA2, MIR22HG, MIR4296, MIR570HG, MMP13, MMRN2, MTCP1, MTPN, MUC16, MYO6, NAP1L2, NBAT1, NBDY, NCEH1, NCF4, NDN, NETO2, NFKBIZ, NRAD1, NT5E, ODR4,
OLFM4, OR7E14P, PAPSS2, PAXIP1-DT, PCDHB10, PCDHB14, PCDHB2, PCDHB5, PCK1, PDIK1L, PDSS2, PIK3CB, PIK3R3, PLA2G10, PLAT, PLEKHG1, PLEKHH1, PLEKHS1, PLGLB1, PLPP3, PMS2P6, POF1B, POU2F3, PPP1R14C, PRAC1,
PRKAR2B, PSAT1, PSCA, PTPRM, PTPRR, RALGAPA2, RASGRP1, RBP2, RERG, RHPN2, ROM1, SAMD9, SATB2, SCNN1B, SEMA3C, SEMA3E, SGK1, SGPP1, SH3BGRL2, SHPRH, SIRT7, SLC14A1, SLC24A5, SLC25A21-AS1, SLC27A2,
SLC35B3, SLC39A7, SLC44A3, SLC44A5, SLC6A14, SLC6A8, SMAGP, SMPD3, SNX29P2, SNX30, SORCS2, SORD, SOX14, SPTSSB, SRD5A3, SSPN, ST3GAL1, ST6GALNAC1, STK3, STXBP3, SUSD6, SYBU, SYTL5, TAC4, TAF13,
TCIM, THAP1, THAP5, TIGAR, TJP3, TLCD2, TLCD3B, TMEM170B, TMEM268, TMEM270, TMEM272, TMEM87B, TMTC2, TNNC1, TRAK2, TRAPPC6B, TRIM31, TSPAN12, TTC13, TTC39B, TTC9, VAV3, VMP1, WDR20, WNT5A,
YEATS4, ZFP69B, ZGPAT, ZNF155, ZNF165, ZNF225, ZNF23, ZNF25, ZNF283, ZNF37BP, ZNF383, ZNF431, ZNF485, ZNF613, ZNF711, ZNF749, ZNF750, ZNF808, ZSCAN29, ZSCAN31

Down-regulated or lower (255):
MISO1, TTTY11, GALNT8, CHST2, MUC19, PRSS23, PLAGL1, KRTAP5-AS1, BFSP2, ZNF883, MT1H, LY96, LINC01432, HMX2, RRAGD, VENTX, SYPL2, BEGAIN, TRIP6, F13A1, HSPA2, LOC100509694, CERCAM, LOC100287037, CENPV,
PEG10, FGD5, NME4, SLC16A1, BLNK, SHE, SUSD5, PGBDF, IFT38, LOC101928940, DMKN, GABBR2, KIAA1210, OLR1, ARMCX2, CMTM3, CYP1B1-AS1, LIPE, NOVA1, DPY19L2, PALM2AKAP2, LOC100289436, GPR85, CLIC3, NECTIN3,
IFI27, PIK3C2G, LOC100130357, ASIC5, CDCA7, NRAS, OR2H4P, CAV1, GPR34, EFHD1, OSR1, NMB, HSD17B3, ASF1B, LOC255654, NAP1L5, GSC, MT1X, IFIT1, UBBP2, SLC24A3, KRT75, HCLS1, LGR5, FLJ33544,
CHIT1, BEX2, IFI6, PLPP7, MDK, CD72, LOC102606465, PRPSAP2, LINC02877, CYS1, CD109, TRPC1, SLC16A9, PEMT, ADGRB2, ZBED2, STING1, KRTAP10-12, MAPK7, DAOA-AS1, SPINK4, ANKRD13C-DT, LOC286083, H4C10P, TCF7L1,
PYCARD, PDZK1, LOC100506047, TTC19, PCDHA9, TAC3, MT1HL1, WT1, SPP1, IFITM1, FABP5, AKT1S1, CRB1, CARD18, DYRK4, MYO18A, NPC2, NLRP9, SHISA2, FRMPD2B, CUZD1, LOC100506235, CYP2S1, MARVELD1, RYR1,
ENTREP1, VN1R2, ARHGEF6, DNAJB8, ANXA3, COL4A2, BMP10, TCEAL8, GLRB, F9, CPVL, LRRN1, COL5A1, DPEP2, CYP2F1, LY6S-AS1, LOC100128909, PITRM1-AS1, GAS1, NIBAN1, PCSK9, ARMCX3, PLAU, OXGR1, ZNF861P,
HTR2C, ID2, CAPSL, TMEM139, SLC25A21, ZDHHC8BP, ARMCX6, AGBL2, C16orf54, PDGFD, LOC101928446, IFI27L2, ZNF610, ZNF582, THBS1, GABRR1, HERC5, TP53, TRIB3, CA2, SCAMPER, GASK1B, EN1, SHANK1, LOC729173,
ZFP3, RNASE6, IFI30, PRKCQ, ANKRD6, SMKR1, LOC101929897, IDH2, FAM229B, CNN3, FGFBP1, EPB41L2, UCP2, LCT, CHST10, SCD, UBE2E2, LGALS1, IGSF21, MYADM, AFM, LHFPL6, LOC643549, BEX4, CHST4,
POGLUT3, WLS, SERPINH1, RAD50, ABTB3, WIPF1, BASP1, TEX19, CRISP3, PTX3, IFNA16, DRG2, ALDH3A1, HDX, CCNP, KLHL13, DPP10-AS1, MT1F, TSPAN8, LIPG, SLC35G2, TMEM45A, ICAM5, TM7SF2, GABRP,
EPN2, A1CF, KRT5, IGLV6-57, ECI2, B9D1, TNFSF18, GSDMD, ANP32D, MT2A, OXT, TMEM52B, LOC51145, GPC4, LOC400654, CTNNAL1, RBM34, ROBO1, BDH2, SNCAIP, RUNDC3B, ODAD3, FRAS1, KIAA0509, PLSCR4,
DLK2, LINC00928, UBB, CTSO, NT5M

Set: doxycycline DB00254 human GSE41035 sample 3040
Study: GSE41035
